Set: CDK3_knockdown_110_GSE27869
Species: Homo sapiens
Database: Enrichr library Kinase Perturbations from GEO
Study: GSE27869
Set type: genes differentially expressed after knockdown, knockout, mutation or overexpression of the named gene
Resource: http://www.ncbi.nlm.nih.gov/geo/

Up-regulated or higher (300):
ABHD4, ABHD6, ACLY, ACOT8, ACTR8, ADGRL4, AGAP2, AGPS, AKAP9, ALAS1, ANAPC1, ANKH, ANXA2, ANXA4, AP1M1, APBB1IP, ARCN1, ARHGAP10, ARHGAP31, ARHGDIB, ARL6IP5, ARL8B, ATP5F1C, ATP5MG, ATP6V0B,
ATP6V1F, BAALC, BABAM2, BEST2, BNIP1, BRWD1, BTBD6, C14orf119, C2CD2, C9orf40, CA5B, CABS1, CASP6, CCDC102A, CCNDBP1, CCT7, CD276, CDK4, CDK5RAP1, CDS2, CDYL, CERS6, CGGBP1, CHKA, CHST14,
CKLF, CLASRP, COX16, CPSF6, CRELD2, CSNK1D, CSNK1E, CTBP2, CTDNEP1, CUEDC1, CXCL1, CZIB, DAAM1, DACH1, DAP3, DBNDD2, DCAF13, DCAF7, DCTD, DDIT3, DDX27, DDX42, DEF8, DERL2, DFFB,
DLG5, DMAC1, DNAH1, DNAJC3, DNAJC7, DNER, DTNBP1, DYNC1H1, EBLN2, EBPL, ECHDC1, EIF3D, ENO1, ENOPH1, ENOX2, ENTPD6, EPB41, ERH, FAM120A, FAM120C, FAM133B, FAM149B1, FAM171A1, FAM219B, FBXO25,
FEZ2, FKBP4, FN3KRP, FRAT1, FUNDC2, GABPB1, GGCX, GINM1, GRAMD2A, GTF2H3, GUK1, H2AZ1, HACD1, HACE1, HAT1, HDGFL3, HHIP, HNRNPR, HPRT1, HSF4, IFRD1, IGF2BP2, INPP5E, IQCE, IRAK1,
KATNAL1, KCNA10, KDELR3, KDM4B, KIF3C, KLK12, KRTAP4-12, LAMTOR2, LARGE1, LOC401052, LPCAT2, LPCAT4, LSMEM1, MAGED2, MAGT1, MAPK9, MED10, MEMO1, MESD, METTL17, MGME1, MIEN1, MIR31HG, MKNK1, MMADHC,
MOB3A, MRFAP1, MRPL1, MRPL52, MRPS14, MSANTD3, MSH3, MTFR1L, MTHFR, MUM1, MUS81, NAXD, NCK1, NDFIP1, NDUFA9P1, NDUFB2, NDUFS5, NEDD8, NELFCD, NFX1, NFYC, NOP10, NOTCH1, NT5C2, OGA,
OTULIN, PAICS, PAK1, PAX8-AS1, PCP4, PDGFRA, PDHA1, PDSS2, PDZD11, PEX2, PGS1, PHKA1, PIP4K2B, PITPNA, PKNOX1, PLOD3, PMEPA1, POGK, POLR3C, PPIC, PPP1R14A, PPP1R17, PPP2R2D, PPP2R3A, PRCC,
PRDX6, PROP1, PRPS1, PRRC2B, PSMA4, PSMB1, RAB6B, RASD2, RBP2, REXO2, RFX5, RNASE6, RNF113A, RPL32, RPL35A, RPL41, RPS3, RTBDN, RTP3, S100A4, SAP30BP, SARS1, SEC22A, SEC31B, SENP5,
SH3GLB1, SLC10A3, SLC17A9, SLC1A4, SLC30A1, SLC30A10, SLC35A3, SLC35E1, SMAD5, SMC1A, SMYD2, SMYD5, SNRPA1, SNRPB, SNX11, SOX8, SPRR2C, SRR, SSU72, STEEP1, STX1A, STX7, SULT1C2, SYPL1, TACC3,
TAF9, TBCK, TCEAL1, TIGAR, TINF2, TMCO4, TMEM184B, TMEM216, TMEM237, TMEM25, TMEM51, TMOD3, TMPRSS5, TNFRSF10C, TOP3A, TRAPPC10, TRMT5, TRPM2, TSR2, TTC5, TUBE1, TUBGCP6, TXNDC11, UBQLN1, VANGL1,
VDAC3, VMA12, VPS16, VPS26B, VPS35L, WASHC3, WDR77, XRCC4, XRCC6, YIPF6, YRDC, YWHAH-AS1, ZC3H7B, ZFYVE19, ZNF184, ZNF266, ZNF3, ZNF442, ZNF462, ZNF563, ZNF609, ZNF721, ZNF764, ZNF84, ZSCAN5A

Down-regulated or lower (300):
DHCR7, PFAS, CCDC127, SPIN1, TERF2IP, MFF, MYCBP, MRPL3, RANGRF, PLGRKT, NSA2, UBA5, GTPBP8, SEPTIN7, FBXO30, PRKX, STX2, SRP72, DDX54, SNRPC, SRXN1, ST3GAL5, STK11IP, CRTC3, ZNFX1,
FERRY3, ZNF688, SLC38A12, TBCB, GIGYF2, COG3, KRT8P12, C1orf50, ACER3, LTAP1, CPSF2, IGHMBP2, EPHB4, HMGN5, GBGT1, POLR2H, FOXP1, AMBRA1, SLC41A1, SLC25A17, ILRUN, SSR3, NKIRAS1, BNIP2, TESK1,
ATMIN, NOL9, F9, METAP2, DCAKD, RPAP2, LGALS8, SRBD1, WDR89, SDHA, PHB2, EIF2B2, GDAP2, RPL38, ITGA5, NAB1, RBM6, PEX3, APBB2, CXorf38, CYP27A1, POFUT3, AAK1, ZFYVE26, PKN3,
ZNF606, CCDC28A, ALCAM, CHRNA5, CMTM7, SECTM1, BCL9, SIRAL1, FBXO9, CTPS1, CLEC1A, ABT1, ARHGEF9, SPSB2, BANP, BID, TMCC3, NPAS2, COP1, PPP2R5C, TAF1D, NECAP1, FBXL12, TMEM131L, GSTZ1,
SLC25A11, ELF3, RPS13, H2AX, SHROOM2, KCTD1, ALKBH7, DPF3, EIF4ENIF1, UMAD1, NOL4L, RALBP1, TOP1MT, ZNF304, SLC30A7, ZC3H15, SPPL2B, NDRG1, MED17, SSBP4, TAGAP, DBF4, SCN8A, UBE2Z, EFCAB11,
RABL6, GLUD1, BNIP3, PAGR1, TTC1, BTRC, C5orf24, FYRD1, IWS1, SRRM2, PIGH, ATPSCKMT, SAP18, ACP2, DUSP22, EIF4G3, THOC3, TCEAL8, MORC2, RECQL5, USP48, RPS6KB1, PSMD3, STK24, BCAR3,
DHX8, RSL24D1, PSMD12, LDHB, WDHD1, PKP4, PRSS27, PEX11B, MCCC2, LIMK2, THRA, TRIT1, FXR2, PABPC4, SLC25A12, GPBP1L1, GLCE, SETD4, FANCE, KDSR, MRPS23, DHRS3, RLF, SEZ6L2, RPUSD4,
WDCP, CETN3, NDUFB11, EFHD2, EBNA1BP2, ZNF672, PBX1, NTHL1, USP47, ANKRD55, PER1, PRR14, PIGO, FAM81A, UNC13B, WDR1, ENPP4, MAIP1, DRG1, MNAT1, TAF6L, MAP3K7, HSPA9, NCLN, BRAP,
VPS39, GFM2, NARS2, TWNK, TMEM243, IDH3B, ZRANB3, NR2C2, MLLT11, DDX39B, EIF3J, TSPAN17, HGF, BLK, MTCH2, RPIA, SFTPB, SEPHS1, PPP2R5A, ACTR5, THOC5, EXOSC2, TUBGCP5, APOC4, ZBTB20,
MRPS15, TMA7, BIVM, CKM, UTP15, IVD, NUDT3, DHX35, WDFY3, MTM1, H2AC25, CHD4, ABCE1, TNFSF12, UBE3C, CDC42, PIN1, VAC14, ECI1, IMP3, MYLIP, OCM2, ARL6IP1, KIF17, ZDHHC16,
H2AZ2, FBXL6, ZCCHC14, LMNB2, ANOS1, PIMREG, SLX1B, ARMCX2, MARCHF5, BCL6, NUDT11, HOMER1, FOXN3, JAM3, RPL15, EXOC3, HPGDS, UQCR11, TSLIG3A, P2RY4, DTD1, SMUG1, PUS3, UBAP2L, ORC4,
OAZ2, YIPF4, RARS2, ABCF2, C19orf12, FOXD1, DCUN1D4, DNMT3B, RAPGEF1, ZC2HC1A, PIGM, CRLS1, BSCL2, SPEG, TMEM14B, GNB5, IKBKG, CFAP20, SETDB1, NSD3, SLC9A9, POLH, NREP, BMAL1, RPL13A
